Set: Lopinavir_SW 900
Species: Homo sapiens
Database: Harmonizome dataset Tahoe Therapeutics Tahoe 100M Perturbation Atlas
Description: Lopinavir perturbation in SW 900 cell line (Tahoe Therapeutics)
Set type: drug perturbation
Association: gene-drug perturbation associations by differential expression of gene following drug perturbation
Measurement: gene expression by RNA-seq

Increased expression (100):
PTGS2, CXCL8, TMEM156, NPM1, MYH9, EXT1, MT2A, HSP90AB1, ITGA2, HIF1A, CYP1B1, PABPC1, AHR, SMAD3, TBC1D8, RPL26, KLHL5, ETNK1, CANX, TPI1, UBR5, NAP1L1, RACK1, HSPA5, TOR1AIP2,
TM9SF3, BNIP3, SUCO, HNRNPA2B1, SPTBN1, APLP2, SIPA1L1, CAB39, VMP1, TXNRD1, EIF4A1, EREG, RAD21, ASAP1, BICD1, HNRNPH1, KMT2C, TTC3, PRRC2C, PPP1R15A, PLOD2, AKAP12, SRRM2, GOLGA4, CENPF,
RO60, ITGB1, RPS12, SFTPA2, PSME4, MKLN1, ARL6IP1, SCFD2, RPS19, RPS5, FAM3C, CALU, WDR26, COG5, SMOX, RRBP1, GOLGA3, ARF1, FMN1, TAX1BP1, TPM3, ZFAND3, GALNT2, EEF2, BASP1,
AKAP9, NEK7, CALM2, FLNA, RPL12, SEC23A, TAF1D, EPRS1, GATAD2B, GOLPH3, RPL4, RAB8B, LUC7L3, PLEKHB2, SOS1, RPS6, HDLBP, SMYD3, GOLT1B, ZC3H11A, EIF3H, RPL11, GLG1, RPL23, HNRNPA1

Decreased expression (100):
FN1, NDRG1, NRG1, GBE1, GRB10, MRPS6, HMGA2, KCNMA1, P4HA1, ZFP36L1, SLC5A3, CADM1, RAI14, LIMCH1, ITGA1, HSP90B1, IGFBP3, FAM13A, PLIN2, TRIO, TGFA, SLC2A3, GPC6, CD109, DDX60,
FOSB, ERO1A, SYT1, SERPINE2, POTEF, LOC102724023, SLC25A37, SOX4, RBPJ, NFATC2, P4HB, EGR1, MAML2, RFX2, STC2, HSP90AA1, CNIH3, ITGA3, ZMYND8, AGPAT4, SOX5, JUN, ZC3HAV1, GNPDA1, FLNB,
PSD3, FOSL1, WSB1, FOS, ACTG1, TANC2, SQSTM1, SIRT1, ENO2, SEMA4B, HILPDA, MYO1E, TENT5A, NFKBIZ, KMT2E, LAMB3, TNRC6C, TENM4, TAS2R14, MGAT5, IGF2, KDM5B, CUX1, LOXL2, PFKFB4,
ZNF395, SEMA4A, LMNA, OXR1, MYOF, ITPR1, ABCA1, RAD51B, LRMDA, PLEKHA5, ZEB2, PRELID2, VAC14, IGFBP5, DENND4C, MMP13, ZSWIM6, SPAG9, NEBL, CAMK1D, SHC3, ITGB4, MYADM, FNDC3B, CTBP2
